Organism: Mus musculus
Source: Enrichr library RNAseq Automatic GEO Signatures Mouse
Set type: genes differentially expressed between conditions of a GEO RNA-seq study

Up-regulated or higher (249):
Orai2, Nt5e, Nod1, Il18rap, Xcl1, Bcl6, Rgcc, Capn5, Ifitm3, Rnf166, Slc9b2, Sh3bp5, Selenop, Ndfip2, Rorc, Prickle1, Dgka, Scml4, Arhgap45, Prok1, Sesn1, Ripk3, Emp1, Bach1, Myadm,
Pyroxd2, Traf5, Mtmr3, Pde2a, Ifitm2, N4bp2l1, Pdlim4, Cxcr4, Aqp3, Pglyrp2, Lpxn, Bdh2, Lgals3, Capn3, Nav1, Tdrp, Ifngr1, Mcoln2, Pld4, Slamf6, Kdsr, Arl5c, Ctsw, Usp3, Mxd3,
Itga6, Ddb2, Snn, Arhgap4, Rasgrp3, Insl6, Sytl1, Socs2, Pou2af1, Castor2, Vipr1, Mettl27, Acss1, Prkar2b, Maf, Prnp, Pgf, Rasa3, Lonrf3, Snrk, Depdc1b, Nacc2, Calcoco1, Tnfrsf26, Rtkn2,
Mxd4, Pik3ip1, Angptl2, Gpr68, Asf1b, Klf2, Rab37, Nipal1, Sgk3, Ldhd, Ctla2a, Myo6, Olr1, Gramd4, Pigz, Abcg1, Tns1, Slc22a5, Pdk2, Idi2, Vwa5a, Ipcef1, Tcf19, Lpar6, Tlr1,
Trbv19, Papss2, Gnaq, Gm20605, Sardh, Ankrd12, Dapp1, Ms4a6b, Eif4e3, Bambi-ps1, Jakmip1, Arl4c, Spib, St6gal1, Nlrp6, Stxbp6, Inpp4a, Rdh10, Dusp6, Cdh23, Hsd11b1, Actr3b, Nipal3, Ccl1, Bank1,
Gpr146, Ctso, Shtn1, Tmem64, Tasp1, Hbegf, Ramp1, Ripor2, Narf, Crtam, Rpl10a-ps2, Ifitm1, Specc1, Art2b, Cxcr3, Gbp2b, Cst6, Trgc2, Il27ra, Myl10, Arhgef18, Abcb11, Trib2, Dntt, Rasgef1b,
Gbp3, Enpep, Rap1gap2, Grb7, Mturn, Skap1, Egr2, Dock4, Cd84, Prf1, Mgst2, Itgb7, Akr1c18, Niban2, Slc28a2b, Epcam, Il18r1, Lair1, Sgk1, Sla2, Klrc1, Tbc1d16, Nlrc3, Txk, Plgrkt,
Tcp11l2, Dbp, Drc1, Tmem71, Sbk1, Idi2l, Wls, Ankrd55, Kansl1l, Flt3l, Il17f, Acsbg1, Slc25a23, Atp8a2, Rab11fip4, Qprt, Vsir, Tmcc3, Tspan32, Timp2, Mpp1, Pfn2, Rcn1, Tespa1, Slc25a45,
Fut2b, Tafa3, Coro6, Rrad, Chst2, Atp1b1, Ypel3, Ptger2, Smtn, Mgll, Rasgrp2, Pdlim5, Sord, Klhl6, Il6ra, Igfbp4, Sox4, Cux1, Lbh, Ak7, Sun2, Rassf4, Cd160, Slc28a2, Dab2,
Gata1, G430095P16Rik, Adamtsl2, B4galt1, Nrp1, Gpr83, Rragd, Itm2a, Sorcs2, Syp, Smpdl3a, Ntn5, Entpd5, Atp1a2, Kcnk6, Nsg2, Cyth4, Add3, F2r, Ccl9, Nxpe3, Cd24a, Mst1r, Gbp2

Down-regulated or lower (250):
Abcb1a, Abcb9, Abtb2, Adcy6, Adm, Aff3, Agr3, Agrn, AIM1, Ak4, Ankrd33b, Anxa2, Anxa4, Ap3b1, Hap1, Arid3a, Arl4d, Asb2, Asns, Atf3, Atf4, Atp11a, Atp6v0a1, B4galt5, Basp1,
Bcorl1, Bhlhe40, Bsn, Bst2, C1ql3, C9orf72, Cacnb3, Carmil1, Cblb, Ccdc184, Ccl5, Ccn1, Ccng1, Ccr8, Cd209c, Cd44, Cd80, Cdc42bpb, Cdc42bpg, Cdkn1a, Cgas, Ch25h, Chac1, Chst11, Clic4,
Coxfa4l3, Csf2, Csnk2a1-ps3, Cttnbp2nl, Cuedc1, Cxcl10, Dab2ip, Dapl1, Daxx, Dclk2, Dmwd, Dusp14, Dusp16, Dusp4, Dusp5, Ebf1, Ebi3, Edem1, Egln3, Ehd4, Eif2ak2, Eif4ebp1, Eif4enif1, Eomes, Epb41,
Epn2, Ero1a, Fads2, Farp1, Furin, Fzd5, Gadd45b, Galc, Garin3, Gas2l1, Gdf11, Gfi1, Ggta1, Gm13453, Gm3500, Gm3512, Gm3739, Gpd2, Gpr65, Gpt2, Gzmb, H1f0, H2-Q6, H2-T24, Helz2,
Hic1, Hip1r, Hk2, Hmgn3, Hsf2, Hsh2d, Hspa1b, Icam1, Ifi204, Ifi206, Ifi211, Ifi44, Ifih1, Ifng, Il10ra, Il12a, Il12rb2, Il13, Il21r, Inpp5b, Inppl1, Irf5, Irgc, Isg15, Itpr1,
Jade2, Jaml, Kdm2b, Sco1, Klf6, Klrk1, Laptm4b, Lgals3bp, Lgals9, Lif, Lrp1, Ly6a, Ly6c1, Ly6c2, Map3k20, Map3k8, Mlkl, Mpeg1, Ms4a4c, Mt2, Mthfr, Mx1, Mx2, Nabp1, Nfkb2,
Niban1, Nid1, Nlgn2, Nos2, Notch1, Notch2, Nr4a3, Ntrk3, Nuak2, Oas3, Oasl1, Parp11, Pcgf5, Pde1a, Penk, Perp, Pkib, Pla1a, Pla2g4f, Plaur, Plek, Plekha2, Plxnc1, Pml, Ppp1r15a,
Prm2, Psrc1, Pter, Pttg1, Pvr, Ramp3, Rasa4, Rps27a-ps2, Rsad2, Runx3, Scd1, Scd2, Sdc3, Sla, Serpina3f, Serpinb6b, Serpine1, Serpine2, Sesn2, Sh3bp2, Sik1, Slc15a3, Slc16a3, Slc16a6, Slc17a6,
Slc1a2, Slc1a4, Slc25a22, Slc39a2, Slc45a4, Slc4a11, Slc68a1, Slc6a9, Slc7a3, Slc7a5, Slco3a1, Slfn1, Slfn5, Stat2, Stat3, Stat4, Stat5a, Stc2, Stk39, Stxbp1, Tbkbp1, Tbx21, Tent5a, Tg, Tgm2,
Tigit, Tlr7, Tm9sf4, Tmem108, Tmem184b, Tmtc2, Tnfrsf10b, Tnfsf4, Tnip3, Tnni1, Trim25, Trim30a, Trim30d, Ttc39c, Usp18, Usp25, Vps37b, Wdfy1, Xaf1, Zbtb10, Zbtb32, Zfp219, Zfp280b, Zfp365, Znfx1

Set: Del-1 Β3 Runx-1 Mucosal GSE131315 1
Study: GSE131315
